# CPC013 PC3 24H-hy-50940-10.0

Organism: Homo sapiens
Source: Enrichr library LINCS L1000 Chem Pert
Set type: genes differentially expressed after treatment with a drug or compound
Resource: https://clue.io/

Up-regulated or higher (31):
ABHD5, ADCK2, AGER, APOBEC3A, ARHGAP19, ATP5MJ, BBIP1, C11orf71, C6orf62, CACNA1I, CADM4, CCDC59, CD44, CLCNKB, CYP1A2, DRD1, DTNA, FAM234B, HAVCR1, HSPB6, KLHL22, MRPL24, NPAS1, NPAS2, NRIP3,
OR10J1, PIGF, PRCP, RENBP, TMPRSS3, UTP14A

Down-regulated or lower (35):
ABCA5, ABCA6, ACKR5, AHNAK, ANKRA2, ARID4B, ATF6, ATG9A, AURKA, BBS4, BECN1, CCHCR1, CHIC2, CREB3L1, DNAI2, DNAJB4, DNALI1, DSG2, EML3, F7, FGF20, FNBP1, GLI2, HDGFL3, HEBP1,
HOXA11, IL16, MAPKAPK2, MISP, NALF2, SH3BP5, TIMP2, TMCO1, XYLB, YJU2
